Organism: Homo sapiens
Source: Harmonizome dataset LINCS L1000 CMAP Chemical Perturbation Consensus Signatures
Set type: small molecule perturbation
Association: gene-small molecule associations by differential expression of gene following small molecule perturbation
Measurement: gene expression by L1000 assay

Increased expression (13):
- NRIP3 (nuclear receptor interacting protein 3)
- RNF167 (ring finger protein 167)
- POLR2I (RNA polymerase II subunit I)
- MT1X (metallothionein 1X)
- HUNK (hormonally up-regulated Neu-associated kinase)
- PRKAA2 (protein kinase AMP-activated catalytic subunit alpha 2)
- SLC6A1 (solute carrier family 6 member 1)
- ATP1A2 (ATPase Na+/K+ transporting subunit alpha 2)
- RPGRIP1L (RPGRIP1 like)
- RBM28 (RNA binding motif protein 28)
- NETO2 (neuropilin and tolloid like 2)
- PPP4R2 (protein phosphatase 4 regulatory subunit 2)
- PIGT (phosphatidylinositol glycan anchor biosynthesis class T)

Decreased expression (47):
RPS6, RPL4, RPL3, RPL22, RPL5, GFRA4, RPL6, RPL11, RPL10A, SLC5A2, LINC00574, HHLA1, NACA, CHRM4, RCVRN, ARHGEF38, RPL8, RPL24, RPS8, POTEKP, SUV39H1, OR10J1, OR2S2, C2orf68, CSDC2,
RPL21, BMP15, CCNP, GPR3, RPS16, HTR1B, LINC03124, SLC13A4, MYO16, EMX1, RPL13, RPS3, RPL19, RPL13A, MYDGF, RPL36AL, ACTL7A, EEF1B2, OR1D2, SLC22A8, MS4A2, PRRG3

Gene list: BRD-K41326905
